Gene list: CPC006 MDST8 6H-cay10618-10.0
Species: Homo sapiens
Database: Enrichr library LINCS L1000 Chem Pert
Set type: genes differentially expressed after treatment with a drug or compound
Resource: https://clue.io/

Up-regulated or higher (63):
ACO2 ADA2 ADCY2 ADH5 ALPK3 AMZ2 AOX1 APBB2 ASRGL1 BCKDK BCL10 BCR BDH2 BTF3P11 C10orf95 C5 CAP2 CASP1 CD33 CDC42EP1 CETN2 CHD5 COL1A1 CROCC CRY2
CTBP2 CTDSP2 CTNNA1 CYP2W1 DICER1 DYNLL1 FGA FPGS GLO1 GPRASP3 GZMK HACD3 HEATR1 HMOX1 IRS4 ISYNA1 ITFG1 ITGB3 ITSN1 KATNA1 KCND2 KDM4C KIAA0753 KIF1C LEPR
LMX1B MAP4K5 MIIP MRPL11 OGFRL1 PLAAT1 PLEKHM1 PNOC PTK2B PTPRC RAB11FIP2 SQOR ZNF821

Down-regulated or lower (73):
- C6orf62 (chromosome 6 open reading frame 62)
- NFIB (nuclear factor I B)
- LHCGR (luteinizing hormone/choriogonadotropin receptor)
- WSB2 (WD repeat and SOCS box containing 2)
- C11orf71 (chromosome 11 open reading frame 71)
- HEBP1 (heme binding protein 1)
- AASS (aminoadipate-semialdehyde synthase)
- ATP5MJ (ATP synthase membrane subunit j)
- FAM224A (family with sequence similarity 224 member A)
- WNT7A (Wnt family member 7A)
- ARFRP1 (ARF related protein 1)
- POU4F2 (POU class 4 homeobox 2)
- CHRNA4 (cholinergic receptor nicotinic alpha 4 subunit)
- EIF1AX (eukaryotic translation initiation factor 1A X-linked)
- IPO9 (importin 9)
- ATXN2L (ataxin 2 like)
- ANO10 (anoctamin 10)
- ARPC2 (actin related protein 2/3 complex subunit 2)
- PTK2B (protein tyrosine kinase 2 beta)
- RPA1 (replication protein A1)
- PGM1 (phosphoglucomutase 1)
- NALF2 (NALCN channel auxiliary factor 2)
- HNRNPH3 (heterogeneous nuclear ribonucleoprotein H3)
- DPYD (dihydropyrimidine dehydrogenase)
- XBP1 (X-box binding protein 1)
- MRPL19 (mitochondrial ribosomal protein L19)
- EIF4A1 (eukaryotic translation initiation factor 4A1)
- REEP4 (receptor accessory protein 4)
- B4GALT4 (beta-1,4-galactosyltransferase 4)
- COL8A1 (collagen type VIII alpha 1 chain)
- HLTF (helicase like transcription factor)
- PKLR (pyruvate kinase L/R)
- KIF14 (kinesin family member 14)
- RREB1 (ras responsive element binding protein 1)
- ASCC3 (activating signal cointegrator 1 complex subunit 3)
- IFT81 (intraflagellar transport 81)
- ANKRD10 (ankyrin repeat domain 10)
- PTGS1 (prostaglandin-endoperoxide synthase 1)
- ADRA1A (adrenoceptor alpha 1A)
- NPM1 (nucleophosmin 1)
- MYO1F (myosin IF)
- CLIP1 (CAP-Gly domain containing linker protein 1)
- TBC1D1 (TBC1 domain family member 1)
- FEV (FEV transcription factor, ETS family member)
- PSMC6 (proteasome 26S subunit, ATPase 6)
- GPR65 (G protein-coupled receptor 65)
- MAP2K7 (mitogen-activated protein kinase kinase 7)
- COLGALT2 (collagen beta(1-O)galactosyltransferase 2)
- ACAA2 (acetyl-CoA acyltransferase 2)
- NRXN2 (neurexin 2)
- CDC16 (cell division cycle 16)
- ABCA5 (ATP binding cassette subfamily A member 5)
- UQCRC2 (ubiquinol-cytochrome c reductase core protein 2)
- ACVR1B (activin A receptor type 1B)
- PRKCI (protein kinase C iota)
- DHRS2 (dehydrogenase/reductase 2)
- ZNF586 (zinc finger protein 586)
- NCK2 (NCK adaptor protein 2)
- ITGA2B (integrin subunit alpha 2b)
- IL16 (interleukin 16)
- PVRIG (PVR related immunoglobulin domain containing)
- GP2 (glycoprotein 2)
- BBS4 (Bardet-Biedl syndrome 4)
- NPEPL1 (aminopeptidase like 1)
- SYNRG (synergin gamma)
- ZNF329 (zinc finger protein 329)
- HHEX (hematopoietically expressed homeobox)
- FXYD5 (FXYD domain containing ion transport regulator 5)
- EPHX2 (epoxide hydrolase 2)
- LYRM1 (LYR motif containing 1)
- HLF (HLF transcription factor, PAR bZIP family member)
- NPRL3 (NPR3 like, GATOR1 complex subunit)
- GYG2 (glycogenin 2)
